CPC006 A549 24H-rosiglitazone hydrochloride-80.0
Homo sapiens, Enrichr library LINCS L1000 Chem Pert

Set type: genes differentially expressed after treatment with a drug or compound
Resource: https://clue.io/

Up-regulated or higher (71):
EHMT1 C5 EP400 BATF DTX2 ARID5A NPHP4 ASRGL1 GHR CDC27 FOSL1 HOMER2 DCAF10 CGGBP1 RREB1 IGHM NOTCH1 SLC5A6 GTF2H2B HSD17B11 COL8A2 IFNGR1 C2CD5 CORO1A DSG2
ASAP3 AK2 COQ8A OR2S2 APEH CDHR1 CHRNG RAP1GAP ERAP1 PRKAG2 DLEC1 JUN DDX31 HDC CETN2 CEP76 THAP11 NPEPL1 ARHGEF3 XPNPEP2 CDKN1B CDH3 REEP4 SNCA CDC20
SLC27A3 TRIM13 BTBD2 NPC1 RAC2 TCERG1 STX1A FSD1 GRID2 NAXD KCTD5 TNFRSF21 ARID4B DLGAP4 FDFT1 CBFA2T2 CCL25 ADH5 SKIC2 AOX1 CEP85

Down-regulated or lower (37):
COL4A6 ADAMTS7 OGDH CYP2D6 CES3 MCOLN1 CALU GOLGA1 ATRX KCNJ12 EPAS1 ZNF862 ACTB CADM4 DNAJC1 DHRS2 ATP8B4 TRPM3 ADCY2 EGFR EFCAB11 AP1S1 GLRX TFDP1 BABAM2
PTPRF FZD2 FBXW4P1 ASGR2 CDK16 DDX4 CCHCR1 AKR1C1 AMPD2 ERG EED GABRA6
